# Dfcl-Cys

Organism: Homo sapiens
Source: Enrichr library LINCS L1000 Chem Pert Consensus Sigs
Set type: genes differentially expressed after treatment with a drug or compound
Resource: https://maayanlab.cloud/sigcom-lincs/#/Download

Up-regulated or higher (248):
ACSL3, ADCY1, ADGRG6, ADORA2B, AHCYL2, AKR1B10, AKR1C1, AKR1C2, ALDH1A2, ALDH3A2, ANG, ANPEP, AOC1, AQR, ARG2, ARNT2, ASAP2, ASPM, ATN1, ATP5F1C, AURKA, AVPI1, BMP7, BNC2, BUB1B,
C1QBP, CA2, CA4, CAMK2N1, CAPG, CAPZA2, CASP10, CCNA2, CCNB1, CCNB2, CCNC, CD27, CD58, CD86, CD9, CD93, CDA, CDC42, CDCA3, CDCA4, CDH1, CDS1, CEMIP, CHMP2B, CHN1,
CLCA1, CLCA4, CLDN4, CLDN7, CLEC10A, CNOT8, COMMD10, COMMD8, COPS2, COPS4, CPE, CREB1, CTNND1, CYB5A, DAZAP2, DCN, DENND1B, DHRS9, DIPK1A, DLD, DUOX2, EAPP, EEF1E1, EGLN3, EHD4,
ELOVL2, ENTPD1, EPCAM, ESRP1, EVI2A, EXT1, FASN, FBXL14, FCER1A, FCGBP, FGL2, FKBP1A, FKBP4, FOXA1, FOXF1, FPR3, FSD1, FUT1, FZD5, GAL, GCNT3, GPA33, GPRC5A, GRB7, GRHL2,
GUCA2A, HHEX, HK2, HLA-DQA1, HMGCS2, HNMT, HOXB2, HOXB6, HOXB7, HSD11B2, HSPA14, ID1, IDH3A, IGSF1, ILF2, IMP3, IMP4, IMPA2, ITGAE, ITPR1, JCHAIN, KRT20, KRT81, LAMA4, LCP1,
LGALS2, LGALS4, LMO3, LXN, MAIP1, MAOA, MAP7, MBD2, MCUB, MED28, MMP2, MPZL2, MS4A12, MSMB, MUC2, MUC4, MYH14, MYO1B, MYOF, NDUFAB1, NEK2, NETO2, NGDN, NIF3L1, NMU,
NQO1, NR2F1, NR4A2, NRGN, NRP1, NUP37, OIP5, OLFML2A, OPN3, ORC1, ORC4, OXA1L, PEX11A, PFDN4, PFKM, PHACTR2, PHKA1, PHLDA1, PHLDA2, PITX1, PLA2G2A, PLA2G4A, PLEKHA5, PLK1, PLPBP,
PLPP3, PMP22, POLE2, PON3, PRKRA, PRR15L, PRSS8, PSRC1, PTP4A1, PTPRC, PTTG1, RAB25, RAD51C, REG1B, RGCC, RGS10, RGS2, RHOBTB3, RNASE6, ROCK2, RPE, RPF1, RPRD1A, RSL24D1, S100A14,
SC5D, SCNN1A, SDC2, SERPINB2, SGPP1, SHTN1, SINHCAF, SLC19A2, SLC25A24, SLC27A2, SLC27A3, SLC35A1, SMPDL3A, SOX11, SPATS2L, SPINK4, SPINT1, SPRED2, SPRY1, SPTSSA, ST14, STAM, SUMO1, TACSTD2, TBX2,
TCF21, TDP2, TFF1, TGFBI, TMEM126B, TMEM158, TMEM243, TMPO, TMPRSS2, TMSB15A, TNNT1, TRIB3, TRIM13, UCHL5, USP13, VAV3, WFDC2, XDH, YWHAH, ZC3H15, ZFHX3, ZG16, ZNF217

Down-regulated or lower (247):
ACTA2, ADA, ADGRG2, ADIRF, AKAP7, ALDH5A1, ALDH7A1, AMACR, AMIGO2, ANK2, ANO1, APOBEC3G, APOD, APOE, APOL1, APPBP2, AQP1, ARHGAP26, ASS1, ATF3, ATP9A, AZU1, BCAT1, BCL2A1, BGN,
BHLHE41, BMP2, BST2, C3, CACNA1A, CCL4, CCL5, CCN2, CDH2, CFI, CHL1, CHRDL1, CHST3, CLDN10, CLEC11A, CLU, COL21A1, COL4A1, COMP, CP, CRABP1, CRISP3, CRYAB, CTSV, CTSW,
CX3CL1, CXCL1, CXCL2, CXCL3, CXCL5, CXCL6, CXCL8, CYP24A1, DAPK1, DDB2, DDX60, DGLUCY, DKK1, DKK3, DLK1, DRC9, DUSP5, E2F2, EBI3, ECPAS, EHD3, ELANE, EPHA3, EPHX1, ERAP2,
EYA2, F8, FAH, FCGR3B, FDXR, FGF1, G0S2, GAA, GABRP, GADD45B, GALNT14, GDPD5, GFOD1, GNAI1, GOLGA8A, GOLM1, GPC4, GPM6A, GPM6B, GPX7, GRAMD1B, GSDME, HERC5, HERC6, HP,
HS3ST1, ICAM1, ID4, IFI27, IFI44, IFI44L, IFI6, IFIH1, IFIT1, IFIT3, IFITM1, IGFBP3, IL13RA2, IRS2, ISG15, ITGAV, ITM2A, KIF5C, KRT14, KRT17, KRT23, KRT7, LAMB2, LAMC2, LAMP3,
LAP3, LBH, LGALS3BP, LGR5, LOXL1, LPIN2, LTBP3, LY6E, LY75, MAGED1, MAOB, MCOLN1, MDK, MFAP3L, MGP, MMP1, MMP10, MMP7, MMP9, MRPS16, MSRB2, MX1, MXRA7, NAP1L3, NDUFV1,
NFATC3, NFIB, NFKBIA, NKG7, NKX2-2, NTRK2, OAS1, OAS2, OAS3, OPTN, OXTR, P4HB, PDZK1IP1, PEBP1, PEG3, PIK3R1, PLA1A, PLAAT3, PLTP, PLXND1, PRDX4, PROM1, PROS1, PRR5L, PTCH1,
PTGDS, PTN, PTX3, QKI, QPRT, RASA4, RBM34, RBP1, RCN1, RELN, RGL1, RND3, ROBO1, RPS26, RRAGD, RSAD2, S100A2, SACS, SAT1, SCGB1D2, SCGB2A2, SERPINA3, SERPINA5, SERPINE1, SERPINE2,
SESN1, SFRP1, SIGLEC1, SLC12A2, SLC1A1, SLC1A3, SLC1A4, SLC38A10, SLC39A14, SLC39A8, SLC4A4, SMARCA2, SORBS2, SOX4, SSPN, ST6GALNAC2, STEAP3, STK10, STK32B, STOM, SUV39H1, SYNE1, SYNE2, SYNM, TAC1,
TAGLN, TAP1, TAPBP, TBC1D16, THBS4, TIMP1, TLR4, TMEM268, TNFAIP2, TNFAIP3, TNFSF10, TNIP1, TPM2, TRIM22, TSKU, TSPAN13, TYMS, VCAM1, WDR45, WFS1, XAF1, ZMAT3
